MAPK7 KD human GSE53394 sample 1807
Homo sapiens, Enrichr library Gene Perturbations from GEO

Study: GSE53394
Set type: genes differentially expressed after knockdown, knockout, mutation or overexpression of the named gene
Resource: http://www.ncbi.nlm.nih.gov/geo/

Up-regulated or higher (268):
LAPTM4B, PPM1D, DYNLL1, RPS14P3, VPS28, WWP1, RPL35, RPS28, RPS5, UBL5, EEF1G, H2AC19, GABARAPL2, UQCR11, ODC1, NCOA3, ATP5MC2, IFITM3, ATP6V0B, BTBD1, PIK3R3, TACSTD2, AGR2, ADD3, TBC1D9,
RNF4, DDIT4, RPL36AL, TMEM183BP, MKNK2, RPLP2, NOTCH2NLA, RAB13, RPL35A, TSPAN3, SDC4, JPT1, PLEKHB2, TMA7, SELENOP, RBBP7, NAT1, SLC39A6, GNAS, ATP6V0E1, TIGAR, GAPDH, HOXC4, RPS11, BAX,
CLIC1, ERH, TMBIM6, ATP1A1, ZMYND8, TOMM7, RBM47, POLR2L, FAU, RAB5IF, RPS18, RPS17, PNRC2, RPS21, SYNGR2, FAM120A, CCL20, PAFAH1B3, BAZ1A, GALNT7, RAB31, COX6B1, CCNG1, USP3, IER3,
LDHA, SLC25A6, CROT, H3P6, RPS29, HADHB, PIGP, ATP5MF, UQCRH, LGALS3, MAPK6, NRIP1, RPL23A, ENO1, LSM14A, RPS15, IGFBP2, CCL2, NEDD8, ATP6AP1, RPL18AP3, RPS27, HEBP1, CD9, JTB,
SSR4, FTH1P5, MPC2, ATP6V1F, CKMT1A, NFKBIA, PUDP, ALDOA, ATP5IF1, ARPC3, VAMP8, RPS27L, UQCRQ, RPS16, CA12, CSDE1, ID2, HMGN1, H2BC12L, UBB, HNRNPD, TDG, PDCD4, HSBP1, PPP3CA,
ELF1, SLC30A1, H3-3B, NQO1, ATP1B1, TRIAP1, RPSA, ANXA2, SELENBP1, RPS8, NBPF10, TENT5A, RPL38, MAFB, PLXNB2, ABCD3, ERGIC2, ARID5B, PDIA3, RPS15A, FIBP, RPL6, RPS27A, EIF5, RPS24,
SEPTIN2, ID3, EFNA1, LAMP1, OSBPL9, CDKN1A, OAZ1, ATP5F1A, CD24, B2M, GRN, RPS7, PERP, TOP1, PSMA3, CUTA, GABARAP, CKAP4, TXNRD1, DDX5, BZW1, CXCL8, TMED3, RPS12, RFX5,
PPIA, PRDX4, TMSB4X, TPT1, ZNF91, COX7A2, PRDX1, RPS19, FXYD3, CD63, NDUFA3, ID1, RPS3A, SERF2, RPL13, ATP5F1B, RTN4, UQCR10, NBPF15, RPL10, RBM4, GATA3, SLC19A2, SRSF9, NDUFC1,
CFL1, RPN2, ATP5MJ, NDUFAB1, EEF1A1, HSPE1, HUWE1, SRP14, COX8A, SEC31B, FTH1, ARL6IP5, ATP5MG, NOTCH2, DAAM1, CCND1, C14orf132, TXNIP, RPL41, ATP6V1G1, PRKAR1A, PSMD6, NPIPB5, HOXC6, EIF3H,
UBA52, RHOBTB3, RPL13AP6, PLEKHF2, ACTG1, PRR13, TFRC, ELOB, BCAP31, NPTN, RNF103, TOB1, MORF4L2, COX6C, RPL22, COPB1, RAB25, UGDH, NDUFB4, ARPC1A, FTL, RPL27A, NGRN, PFKM, BIRC2,
MACROH2A1, RPLP0P6, DDOST, H2BC12, RPL21, MFSD1, IGSF3, PFDN2, UBE2S, PRDX2, RPL39, HSPA5, MGP, COX6A1, MLPH, CCDC47, PTTG1IP, HNRNPH2

Down-regulated or lower (332):
AARS1, ACTB, ACTR3, ADSL, AHCY, ANP32B, AP2S1, ARL6IP1, ARMC1, ARPC5, ASNS, ASS1, ATAD2, ATF4, ATIC, ATP1B3, ATP5F1C, BCLAF1, BLVRB, BZW2, C11ORF48, C1QBP, CACYBP, CANX, CCNB1IP1,
CCT3, CCT4, CCT5, CCT6A, CCT8, CDK1, CDK2AP1, CDK4, CDV3, CEBPB, CENPM, CENPN, CENPU, CKS1B, CKS2, CNBP, CNOT7, CORO1C, COX5A, COX7A2L, COX7C, CPNE3, CS, CSE1L, CSTA,
CXCL12, CYC1, CYCS, DARS1, DAZAP2, DBI, DCPH1, DDAH1, DDT, DDX21, DEK, DKK1, DLD, DNAJC9, DNMT1, DSTN, DTL, DUT, EEF2, EIF1, EIF2S2, EIF3CL, EIF3D, EIF3E, EIF3F,
EIF3I, EIF3L, EIF4A1, EIF4EBP1, EMG1, ENY2, EPCAM, EPM2AIP1, EPRS1, EXOSC8, FANCI, FBL, FEN1, GARS1, GDI2, GINS1, GINS2, GLO1, GLRX5, GNG10, GNG5, GSTM3, GTF3A, H2AZ1, H2AZ2,
H4C3, HACD2, HAUS4, HAX1, HDGF, HERPUD1, HIF1A, HIGD1A, HINT1, HLTF, HMGB1, HMGB2, HMGB3, HMGN2, HNRNPA1, HNRNPA1P10, HNRNPA2B1, HNRNPA3, HNRNPAB, HNRNPR, HPRT1, HSP90AA1, HSP90AB1, HSPA8, HSPB1,
IARS1, IARS2, ILF2, IMPDH2, IRAK1, IVNS1ABP, KLHDC2, KPNB1, KRT18, KRT19, KRT8, LAP3, LAPTM4A, MAD2L1, MARS1, MATR3, MCM2, MCM3, MCM6, MCM7, MCTS1, MCUR1, MDH1, MEA1, MELK,
MEST, MLH1, MMADHC, MREG, MRPL15, MRPL42, MRPL48, MRPL57, MRPL9, MRPS16, MT1X, MT2A, MTHFD1, MTHFD2, MTIF2, MYC, NACA, NAP1L1, NARS1, NASP, NDUFA1, NDUFV2, NHP2, NME1-NME2, NOL11,
NONO, NOP53, NPC2, NPM1, NPM3, NRAS, NSA2, NTAQ1, NUCKS1, NUCLEOLIN, NUPR1, OLA1, PABPC4, PAICS, PARK7, PBK, PCK2, PCLAF, PCMT1, PCNA, PEBP1, PFDN4, PFKP, PGAM1, PGRMC1,
PHB1, PHB2, PHGDH, PMPCB, POLR2H, PPA1, PPIB, PPP1CC, PRC1, PRIM1, PSMA1, PSMA4, PSMA6, PSMB5, PSMC1, PSMC3, PSMC6, PSMD2, PSMG2, PTDSS1, PTGES3, PTMA, PTMAP5, PTP4A2, PTTG1,
RAC1, RACGAP1, RACK1, RAN, RBM3, RCC1, RFC3, RFC4, RLIM, RPA3, RPL10A, RPL12, RPL14, RPL17, RPL24, RPL3, RPL36A, RPL37, RPL4, RPL5, RPL8, RPL9, RPLP0, RPLP1, RPS2,
RPS23, RPS25, RPS26, RPS4X, RPS6, RPS9, RRM1, RRM2, RSL24D1, RTRAF, RXYLT1, S100A10, SARS1, SCD, SEC13, SEC61B, SEC61G, SERBP1, SHLD2, SHMT2, SLBP, SLC25A3, SLC25A5, SLC38A2, SLC7A1,
SLC7A5, SNHG32, SNRNP25, SNRPE, SOD1, SPDEF, SQLE, SRP9, SRSF2, STARD7, SUB1, SUMO3, TARS1, TFF1, THOC7, TMED9, TMEM106C, TMEM147, TMEM258, TMPO, TMSB10, TOMM6, TOP2A, TPBG, TPD52L1,
TRIB3, TRMT5, TSPAN13, TUBA1A, TUBA1B, TUBA1C, TUBB, TUBB4B, TUBB6, TXNL1, TYMS, UBA2, UBE2C, UBL3, UNG, UQCRFS1, USP1, USP14, UXT, VDAC2, VPS35, VRK1, XBP1, XPOT, XRCC5,
XRCC6, YARS1, YWHAB, YWHAH, YWHAQ, ZFAND1, ZWINT
